Organism: Homo sapiens
Source: BioGRID ORCS
Library: GECKO (CRISPRn, knockout, Cas9)
Format: Pool, positive and negative selection
Genes scored: 20530
Analysis: MaGeCK
Hit criterion: Score.1 (MAGeCK neg score) < 0.001 OR Score.2 (FDR) < 0.001 OR Score.3 (MAGeCK pos score) < 0.001 OR Score.4 (FDR) < 0.001
Study: Zhang Z (2022), PMID 35688159

Hits (683):
NAA20, CDIN1, TRAF2, SOD1, KDSR, LSM11, TPI1, PTPMT1, PTPN2, AHCY, STRAP, TBK1, SLC7A5, STUB1, SRM, KTI12, VPS25, TSEN2, PRPF39, NCAPG, SEPHS2, ACTR6, BCLAF1, RPP21, ELP3,
PPP1R8, IKBKG, FEN1, CPSF3, CHMP1A, PTPA, SNAPC4, CTU2, HYPK, RTCB, NCAPD3, ASH2L, TINF2, TIMM10, CHTF18, HNRNPF, DOLK, L3MBTL2, PRKAR2A, PPA2, RBM14, USP14, HSPA14, REV3L, MTERF4,
GEMIN4, ACTL6A, SLC25A26, PABPC1, LSM10, TYMS, GINS1, SOCS3, ACTR1A, MIS18A, ATG12, RACK1, TARS2, GTF2H3, MIR6775, SDHD, RB1CC1, PPP1R7, NACC2, CFLAR, PSMG4, EXOSC2, FERMT2, FAAP100, DDX55,
RBSN, METTL14, CHMP6, PREB, RPS24, SNRPE, PRMT5, ERCC2, UBA3, PPIL4, DUSP12, FBXL18, ACTR8, CLTC, CDIPT, POLR1H, CKS1B, DCTN5, MRGBP, RFC4, BRD2, SRP19, TUBG1, BIRC2, PPIL1,
TRIAP1, IMPDH2, NELFA, CNBD2, NOB1, DBR1, ZBTB35, MAD2L2, NSMCE3, PIK3C3, ARNT, CCNA2, COPS3, TFDP1, SQLE, EIF3B, RFC5, COPS8, VPS16, LUC7L2, RFK, TMEM94, GET4, RCC1, KDM6A,
TSEN54, YAE1, SLC7A6OS, PUF60, DDX49, GLMN, GPS1, PSMG2, GPN2, PHIP, FBXW5, BCL2L1, MYC, GEMIN2, FAM157A, TFRC, MRPL36, UBE2N, ERCC3, MIR4468, ARMC7, GTF2H2, DDX41, FH, DDX59,
LARP1, NOM1, SNAPC3, PABIR1, GET1, SYMPK, HSD17B10, ELP1, CENPL, IMP4, GOLGA6L22, PMM2, PSMG1, SLA, FANCM, DDX39B, PELO, ALDH7A1, PHF8, RAD51C, PWP2, TADA2A, MATR3, POM121C, RAD1,
ATAD3A, MIR939, POLD1, AFG2A, RIOK1, ZPR1, LONP1, UHRF1, PSMB9, KDM8, GCLC, C2CD5, TRAPPC2L, TRADD, PTPN1, GNB1L, CENPI, FBXO42, UIMC1, OR6K3, NPAT, NSD1, EIF1AD, DPH3, CRCP,
NUP88, COPS4, WDHD1, ESF1, ATP6V0B, GMPPB, YARS1, CASTOR2, PKN2, KIF20B, WDR7, SPOUT1, COPS2, HNRNPU, APOBEC1, RNF19B, PYROXD1, TAF5, RYBP, BUD31, KANSL1, COG4, CMPK1, SMC6, CHMP2A,
CSNK2B, UBE2V1, PSENEN, DPAGT1, DIMT1, DDX18, MTHFD1, RAD51, ME1, TRAPPC4, PCBP1, GALNT7, RAD23B, AIFM1, TRIR, ZNF124, SUGP1, TARS1, MIR4262, DMAP1, TIPIN, SLC6A20, ELOB, STK11, COMMD4,
PPP1R1C, CTPS1, CTAGE4, DNLZ, RBM14-RBM4, GEMIN5, RAD50, IQSEC1, NOPCHAP1, RNF214, RPS12, SETDB1, ING1, MRTFA, KLF6, DUX4L8, FKBPL, MIR7704, SNRPC, FBXW11, TSEN34, PPP1R2, SRSF11, UBR4, KAT8,
CREB1, MIR6752, TMEM258, G3BP1, ELP2, DHPS, TMX2, MVD, 100616217, CIP2A, IPO11, GFPT1, DNM2, PSMD4, TUBB4B, CXXC1, DGCR8, TRA2B, CWC27, PUM1, CSNK2A2, PAK1IP1, SCO2, 100616298, LINC02860,
HEATR1, MIR4686, MIR6859-2, EXOC8, ARL2, ATP6AP1, CIAO1, VMA12, PTPN23, ATP6AP2, SNRNP40, PPP4C, CDS2, INTS13, G6PD, SLC3A2, GPKOW, GTF3C4, RBBP4, NSMCE4A, RNF103-CHMP3, ABCB7, TAF1B, ATG9A, ATP6V0D1,
RPP38, MOCS3, RREB1, TRNT1, EIF3H, EXOC3, TP53RK, MIR6511B1, AFG2B, GTF3C5, CDK2, PNKP, UBE2D3, ENO1, MTA2, NR2C2AP, ATG101, NSMCE1, CAPZB, ATG13, EMC6, SSU72, SMS, SDHC, VMA22,
ULK1, FDX2, NELFCD, MSL2, DHX33, XRN2, GLRX3, CUL2, GAL3ST2, SHARPIN, THG1L, TAF1C, YEATS2, VMP1, SNRNP70, FBXO11, CTCF, METTL16, ZBTB10, NDOR1, CIAO3, BARD1, SHQ1, SUMO2, SOD2,
CSTF1, SYS1, NUDC, USP7, CIAO2B, NUBP2, NFS1, DHDDS, SREK1, ACO2, FURIN, FDXR, NSMCE2, POLR1B, HSD17B12, SRP9, TSC2, TUBB, DUSP4, PPP1R35, CBLB, PMVK, PKM, ANKRD40, F8A3,
XRCC2, MYBL2, TSC1, FANCG, HJURP, RBCK1, BCL2, SNF8, VPS28, ALDOA, XRN1, POP5, FADD, INTS15, RBM18, AASDHPPT, NELFB, TUBGCP5, PAXIP1, TIMM22, COG1, ATP6V1H, GPX4, TRMT61A, SINHCAF,
TELO2, CPSF4, COASY, MSI2, DEPDC5, POP7, SMC5, GAPDH, AGO4, HACD1, DROSHA, ST6GALNAC3, TSLIG1, HUS1, UTP3, PAK2, GPR153, XRCC3, QKI, STK38, EXOSC10, FDPS, CHTF8, FNTB, PGAM1,
ZFX, OSGEP, AK6, TAF10, HEMK2, MARS2, SEH1L, MIR4261, NOC4L, ARHGDIA, UBE2L3, GEMIN8, ATG16L1, NAA10, SLC25A28, PRMT6, FANCA, AP2S1, RPRD1B, DHX9, CFAP298, TMEM106A, RPN2, GATA6, MCM7,
UBE2M, CHMP7, C6orf136, MARCHF3, MLST8, UBE2J1, LRCH1, ELP6, USP11, PGS1, HSD3B2, POU2F1, CPSF2, PHGDH, PPRC1, ZBTB2, SIGLEC12, SRP14, UBE2S, ACOT1, MIR4802, RNF31, CMTR1, AZI2, NMNAT1,
ITPK1, SPATA31A7, COG3, GTF2E2, ACACB, SPATA22, RAD9A, NMT1, CCNE1, TRMT112, CCT2, PHRF1, PRAMEF2, TIMM50, SUDS3, TADA2B, GPR108, CENPA, SMARCD1, A4GNT, CHMP3, SYTL3, HAUS3, OTUB1, LRRC41,
IQCF2, TKT, CHD1, CSNK1A1, GCN1, NAMPT, SNRNP25, POLD3, EP300, EWSR1, NAE1, GGNBP2, UBE2C, SLC25A22, SPTSSA, SP3, VPS45, DHX58, SRGAP2, TRAF3, CNPY3, NDUFV1, CNOT2, OR10H2, JUNB,
TRIM45, TNIP1, MIR147B, KDELR1, VRK3, MED24, CCDC17, FXN, WASHC1, MIR4266, DENND2D, NAA25, TAMM41, SMG8, JAK2, ZNF146, POLG, HLA-A, IDH3A, SGF29, VIPR1, AMH, SENP6, GRM4, WAS,
CMTR2, SET, GINS4, GATA4, FRYL, KCTD15, ZNF561, PRMT1, MYNN, UTS2B, TSPYL5, HK2, TFAP2A, DPYD, GDF15, ZNF41, SRRD, PRAMEF7, PCID2, XIAP, ANKRD44, IRF1, MYO9B, SIN3B, NF2,
ANKHD1-EIF4EBP3, PHOX2B, C6orf62, KIF18A, ELOA, RAD54L2, SLC9A2, ATE1, CYP27C1, HERC4, USP47, TADA1, VCAM1, TMEM177, TNFRSF1A, MIR8078, SAXO5, OR4M1, KLHL15, ZNF697, KLB, NEDD4L, TNPO2, CNOT11, MIR3188,
FOXK1, HSD3B1, PRKACA, SLC5A3, IRF2, DEK, TMED2, MNT, MID1IP1, KCND3, OVGP1, AIF1L, OR8B8, NDUFS8, SMG9, ARHGAP36, INHBB, MAGEE2, ZNF576, MCOLN3, LAMTOR5, SNAP25, FAM107B, FBXO33, STAT1,
CCNL1, ELAPOR1, PHKG2, RANBP6, NDUFB7, CYLD, RBM6, B2M, KHDRBS1, CPA3, TIAM1, ESRRA, AMBP, TAF5L, USP24, VAV3, FOXJ3, ZNF43, NONO, JAK1, RIPK1, CD58, CHD8, CNBP, CREBBP,
DYRK1A, CYRIB, IFNGR2, KAT6A, PMAIP1, SLC30A1, SP1, UBE2R2

Screen: Tumor cell survival in the presence of CD8+ T cells in D10, CD8+ T cells 0.125 Ratio of effector cells/target cells
Genes with a significant negative score are depleted in tumor cells exposed to CD8+ T cells, suggesting KO of the hit gene confers sensitivity to CD8+ T cells in tumor cells|Genes with a significant positive score are enriched in tumor cells exposed to CD8+ T cells, suggesting KO of the hit gene confers resistance to CD8+ T cells in tumor cells
Cells: D10 (Melanoma Cell Line)
Setup: T cell exposure, 13 Days, CD8+ T cells 0.125 Ratio of effector cells/target cells
Phenotype: cell proliferation
